Organism: Homo sapiens
Source: Harmonizome dataset Tahoe Therapeutics Tahoe 100M Perturbation Atlas
Set type: drug perturbation
Association: gene-drug perturbation associations by differential expression of gene following drug perturbation
Measurement: gene expression by RNA-seq

Increased expression (100):
ITPR1, CAMK1D, FAM20C, GRB10, HMGA2, AGAP1, FN1, MAGI2, ABTB2, CDH13, AADAC, ZSWIM6, MTSS1, INTS6, GFPT2, NTN4, COL7A1, HSP90B1, ABL2, TGFB1, ARIH1, SDK1, EXT1, PITPNC1, DIP2C,
PLOD2, HIVEP2, KCNMA1, RABGEF1, SLC5A3, ANKRD28, GNB1, ERN1, FBN1, CTBP2, LOX, MAML3, NFATC2, MACF1, NRG1, SEPTIN9, GFPT1, RAB1A, ERRFI1, ADAMTS14, NLK, WLS, IFI44L, MAP4K4, LHFPL2,
HILPDA, NPAS2, RAB7A, GLIS3, PSD3, FOS, NCOR2, RAI14, GALNT18, SYT1, PYGL, EFCAB13, ATP2B1, GLCCI1, PDLIM5, OXSR1, FOSB, ICAM1, ERO1A, EZR, RALY, SVIL, PRKCA, NAV1, SPSB1,
SP100, PMEPA1, ADM, SQSTM1, CDK14, MYO10, RCOR1, IGF1R, CNIH3, CUX1, P4HA1, LOXL2, AHNAK, RASAL2, JARID2, GREB1L, PEAK1, RPS8, SEMA4B, HDAC4, APLP2, AVIL, MYH9, LIPG, NHS

Decreased expression (100):
NAMPT, HIF1A, GPRC5A, OSMR, CD44, FNDC3B, NPC1, RBMS3, SERPINE1, CDCP1, PDE4D, VIM, ZEB2, RAB27B, PTPN12, TFPI, GPC6, ZMYND8, TMSB10, ZNF292, GAPDH, ITGB1, PHLDA1, GOLGA4, NRP1,
PTGS2, ELL2, ACTR2, HSP90AB1, ZBTB20, GCC2, RB1CC1, USP34, EFNA5, RUNX2, PID1, HAS2, KLF7, RBM39, PRRC2C, KLF6, AHR, UGCG, NCOA7, DAB2, SBF2, LRRC49, DLG1, AKAP9, CD109,
GPAT3, CXCL8, SPRED2, KMT2C, NBAS, OGA, TIMP1, AP3B1, MON2, AGFG1, ATP13A3, TBC1D5, SPRED1, PTPRR, ESCO1, TBK1, VPS54, IBTK, FBXL13, FRMD5, RBMS1, LMAN1, CAB39, CTNND1, DCBLD2,
CDH2, ARID5B, JMJD1C, TGFBR2, RTN4, RICTOR, RNF149, TRPC4AP, IMMP2L, EEF2, ZFR, PCNX1, B4GALT5, COG5, SS18, THOC2, ETV6, FUT8, AVL9, BIRC6, TAF1D, MIS18BP1, PTEN, PTBP3, GALNT2

Set: Lumateperone (tosylate)_NCI-H1792
Lumateperone (tosylate) perturbation in NCI-H1792 cell line (Tahoe Therapeutics)
